Organism: Mus musculus
Source: Enrichr library RNAseq Automatic GEO Signatures Mouse
Set type: genes differentially expressed between conditions of a GEO RNA-seq study

Up-regulated or higher (250):
Cd3d, Ldlrap1, Trav7-5, Alox5ap, Sell, Tspan5, Rasgrf2, Slc39a8, Lrrc32, Tnfsf8, Entrep3, Trav6n-6, Trav21-dv12, Adk, Trac, Trav7-4, Ifih1, Trgc2, Trbv12-1, Trav9n-4, Trav12n-2, Phf11b, Gramd2b, Trav7-3, Tent5c,
Ext1, Trbv1, Actn1, Trav6d-6, Trav4d-4, Trav14-2, Zc3h12d, Trav3-3, Trav14n-2, Fasl, Rflnb, Trbv4, Igsf23, Nsg2, Trav12n-3, Chrm4, Cd5, Kbtbd11, Ctsc, Trav14d-3-dv8, Plcxd2, Tnfrsf13b, Trbv13-1, Igfbp7, Vdr,
Trav14n-1, Icos, Cd247, Cd200, Cd40lg, Trbv12-2, Trav8-1, Slamf6, Aff3, Prkcb, Sp6, Trbv2, Hdc, Esm1, Angptl2, Rapgef4, Cxcr5, Abcb1a, Trav8n-2, CR936839.1, Tbc1d4, Trav10, Nfatc1, Lclat1, Bicdl1,
Lpar3, Trbv31, Rnf19a, Trav14-1, Pou2f2, Cd6, Ssh2, F2rl1, Trav19, Arl4c, Trav12-1, L3mbtl3, Cd28, Gsn, Ms4a6b, Ccr7, Trbc2, Epha3, Gm8369, Trbv20, Lancl3, Trav8d-1, Trbv5, Trav9-1, Trav3n-3,
Trbv13-2, Ccn4, Fam3c, Itgb1, Oas2, Crbn, Cd200r3, Dtx1, Trav12-3, Unc5cl, Pde4d, Hivep3, Trav7d-4, Trbv13-3, Trbv19, Cyp2s1, Trav4n-4, Art2b, Trav6-5, Trbv3, Trav4-4-dv10, Prkca, Fyb1, Smim10l2a, Pag1,
Dusp10, Foxo1, Ifi27l2a, Als2cl, Pvr, Trav12d-2, Slfn1, Tgfbr3, Pcyt1b, Ncmap, Trav6d-7, Dnajc6, Trav9-2, Ddr1, Gpr83, Tmie, Csrnp2, Igflr1, Rnf125, St8sia1, Trav5d-4, Cubn, Ifit1bl1, Errfi1, Malt1,
Prkcq, Trav13-2, Arrdc3, Il21r, Ifng, Itga6, Fam53b, Dpp4, Trav6-7-dv9, Plat, P2rx7, Trav14d-1, Trat1, Trav13-1, Itih5, Ms4a4b, Ugcg, Pkp3, Trav5-4, Cd3g, Themis, Cd4, Trav9-4, Emp1, Gfra2,
Itm2a, Pou2af1, Selenop, Tshb, Trav14d-2, Trav4-3, Ndrg1, Tdrp, S1pr1, Dgkh, Tm7sf3, Sh2d1a, Mfsd6, Trbv15, Hopx, Il6ra, Gpr174, Trav10d, Tmem71, Ehd3, Trav7d-3, Trbv14, Trav5n-4, Ccn2, Ces2c,
Ifi27l2b, Prag1, Siglecf, Dlg2, Cyria, Izumo1r, Map3k5, Prkch, Slamf1, Lck, Igf2bp3, Raph1, Trav6n-7, Cd2, Ipcef1, Trav14n-3, Cxcr3, Trav16n, Vipr1, Arhgef10, Gpr155, B4galnt4, Enpp1, Got1, Csf1,
Hipk2, Zbtb7b, Trdv1, Trav3d-3, Grb7, Rab11fip4, Trav12-2, Trbv16, Cd55, Galnt9, Trav13d-2, Cd3e, Trav16, Trav6-6, Ermn, Lat, Fcrl1, Rai14, Trav13n-2, Cd8b1, Entpd1, Satb1, Trav14-3, Trav7d-2, Gprin3

Down-regulated or lower (250):
Eepd1, Radx, Rasgrp4, Parp8, Tnfrsf25, Nxpe4, Dach2, Rnf130, Ccdc184, Coro2a, Chst11, Cerk, Naip3, Acvr1, Nbea, Slc34a3, Akr1c12, Plcb4, Mindy1, Fut8, Stab2, Trio, Atp1b2, Glis2, Septin8,
Arg1, Plscr4, Coro2b, Spry2, H2-Aa, Fgf2, Gpx7, Large1, Dennd3, Adss1, Trgv1, Tmtc3, Ppp1cc, Stab1, Ikbip, Gpr34, Spon2, Cd74, Bmpr1a, Usp44, Kit, Lat2, Cxcl2, Actn2, Sfmbt1,
Atf3, Pcsk1, Jag1, Sema5a, Zfp36l1, Gas7, Sptssa, 1700113H08Rik, Gprasp2, Vipr2, Eef2k, Runx1t1, Moxd1, Padi2, Plod2, Tlr12, Plxnd1, Cul9, Fhl2, Serpina3g, Thsd4, Ramp1, Il2, Naip6, Jcad,
Irs2, Igsf5, Macrod2, Plekhg1, Slc18a2, P2ry1, Pard3b, Sncaip, Cysltr2, Lpcat2, Kcnd2, Gm8234, Csf2, Myc, C2, Fndc3a, Pctp, Tanc2, Catsperd, Spock2, Serpinb6a, Cnnm2, Cgas, Lrrk1, Hmgcll1,
Rnf128, Rgs12, Plcg2, H2-Ab1, Or4c12, Lrp5, Klrb1b, Ctla2b, Zfp516, Pip5k1b, Dlg5, Ern1, Wls, Eml6, Vegfc, Ptgir, Zcchc14, Arhgap21, Rgs18, Cntln, Ptgs2, Sema6d, Mbd1, Cdc42ep3, Arhgap32,
Cep290, Nedd4, Pxdc1, Mid2, Tmem51, Dtnbp1, Pkia, Palld, Enah, Tdrkh, Arhgap23, Espn, Syne1, Wwtr1, Susd2, Adam12, Fosb, Med12l, Atg4c, Igf1r, Dyrk3, Lmo4, Sik1, Bace2, Rln3,
Phka1, Eml4, Tle1, Arhgef10l, Arap3, Lyn, Ahcyl2, Cdc42bpa, Grin2d, Fam217b, Fsd1l, Bmp2, Klf5, Dst, Npnt, Rarg, Dkk3, Naip5, Stx2, Stxbp6, Acot11, St6galnac2, Slc44a1, Pigp, Trgc4,
Zbed3, Hes1, Rrad, Bbs9, Rundc1, Prkag2, Rab27b, Lif, Filip1l, Lrrfip2, Alox5, Furin, Scmh1, Adgra3, Arhgap6, Nol4l, Epb41l2, Emid1, Clnk, Gdpd5, Ttc3, Fmn1, Adgrg7, Itm2b, Hs3st1,
Xkr6, Ctsw, Nynrin, Garem1, Chdh, Pde8a, Il17rb, Pde7b, Iqsec1, Mpped2, Dab2ip, Dock5, Gpr171, Tshz3, Srgap3, Zfta, Lrrn4, Stx7, Dpysl3, Klrg1, Or4c10, Bcl2, Smyd2, Hdx, Klf4,
Cntn1, Basp1, Zfp971, Cd81, Zc3h12c, Tnfsf14, Map3k8, Nr4a3, Trdv4, Mtmr7, Galnt18, Adgrg1, Tcf4, Fzd6, Gem, Nr4a2, Arrb1, Papss2, Ap3s1, H2-Eb1, Tph1, Marchf8, Rbpms, Zbtb10, Tsc22d1

Gene set: Profiles Innate Th2 Lymphocytes GSE70020 1
Study: GSE70020
